LJP005 PC3 24H-GSK-690693-10
Homo sapiens, Enrichr library LINCS L1000 Chem Pert

Set type: genes differentially expressed after treatment with a drug or compound
Resource: https://clue.io/

Up-regulated or higher (56):
ADRB2, AKT3, ASS1, ATF3, CAV1, CAV2, CCN2, CIAO3, CITED2, CLIC5, CSTA, CXCR4, DKK1, DNPH1, EFEMP1, ELANE, FGFR2, FILIP1L, FLRT2, FRZB, GNA15, GPNMB, GRB7, INPP4B, ISLR,
ITFG1, KRT15, LBH, MAFF, MMP9, NPTX2, NUPR1, NUSAP1, NVL, NXN, P3H2, PAPSS2, PEG10, PEG3, PRKD3, PTPRO, QPCT, RRM2, SERPINB13, SERPINF1, SIK1, SLC5A6, SPON2, STON1, TCF7L2,
TES, TUSC3, WEE1, WT1, YPEL5, ZNF318

Down-regulated or lower (49):
F3, ETV1, NES, ANPEP, PIK3R1, TSPAN13, MMP1, MT1M, PDIA3, TESC, NQO1, POSTN, ZIC1, ALDOA, TMEM47, TXNIP, TAGLN2, AK4, ARPP19, SFN, GPM6A, SPINK1, TCIM, PLBD1, TPBG,
WIF1, FOXG1, SCD, QKI, NDRG1, VCAN, AMD1, GRB14, TDO2, SLC16A3, SSBP2, TICAM1, CA12, BHLHE40, CD58, ENO1, MGLL, TREM1, ANK3, GPM6B, CD24, AOC1, EIF5A, DDIT4
